BRD-K77547920_-666_MCF7_6.0_h_10.0_um
Homo sapiens, Harmonizome dataset LINCS L1000 CMAP Signatures of Differentially Expressed Genes for Small Molecules

Set type: small molecule perturbation
Association: gene-small molecule associations by differential expression of gene following small molecule perturbation
Measurement: gene expression by L1000 assay

Increased expression (82):
- PER2 (period circadian regulator 2)
- FOSL1 (FOS like 1, AP-1 transcription factor subunit)
- IKZF1 (IKAROS family zinc finger 1)
- KCNN4 (potassium calcium-activated channel subfamily N member 4)
- SMARCA2 (SWI/SNF related BAF chromatin remodeling complex subunit ATPase 2)
- PHLDA1 (pleckstrin homology like domain family A member 1)
- CD55 (CD55 molecule (Cromer blood group))
- ME1 (malic enzyme 1)
- NAMPT (nicotinamide phosphoribosyltransferase)
- PPP1R15A (protein phosphatase 1 regulatory subunit 15A)
- PLAU (plasminogen activator, urokinase)
- COL1A1 (collagen type I alpha 1 chain)
- HCAR3 (hydroxycarboxylic acid receptor 3)
- IFRD1 (interferon related developmental regulator 1)
- TXNRD1 (thioredoxin reductase 1)
- ODC1 (ornithine decarboxylase 1)
- MUC4 (mucin 4, cell surface associated)
- MOK (MOK protein kinase)
- LAMB3 (laminin subunit beta 3)
- ATF4 (activating transcription factor 4)
- PKP1 (plakophilin 1)
- SERPINH1 (serpin family H member 1)
- HTATIP2 (HIV-1 Tat interactive protein 2)
- STK38L (serine/threonine kinase 38 like)
- TRIB1 (tribbles pseudokinase 1)
- CLU (clusterin)
- HSPA1A (heat shock protein family A (Hsp70) member 1A)
- P4HA2 (prolyl 4-hydroxylase subunit alpha 2)
- DHRS2 (dehydrogenase/reductase 2)
- DKK1 (dickkopf Wnt signaling pathway inhibitor 1)
- SFN (stratifin)
- TRIB3 (tribbles pseudokinase 3)
- NFIL3 (nuclear factor, interleukin 3 regulated)
- SRGN (serglycin)
- SLC1A4 (solute carrier family 1 member 4)
- CEMIP (cell migration inducing hyaluronidase 1)
- MCL1 (MCL1 apoptosis regulator, BCL2 family member)
- IL1R2 (interleukin 1 receptor type 2)
- JUNB (JunB proto-oncogene, AP-1 transcription factor subunit)
- TGFBI (transforming growth factor beta induced)
- RELB (RELB proto-oncogene, NF-kB subunit)
- MUC5B (mucin 5B, oligomeric mucus/gel-forming)
- STC2 (stanniocalcin 2)
- HSPH1 (heat shock protein family H (Hsp110) member 1)
- KLF2 (KLF transcription factor 2)
- ELANE (elastase, neutrophil expressed)
- SLC2A1 (solute carrier family 2 member 1)
- SERTAD2 (SERTA domain containing 2)
- PLAUR (plasminogen activator, urokinase receptor)
- PIR (pirin)
- TBX3 (T-box transcription factor 3)
- KLF4 (KLF transcription factor 4)
- HSPD1 (heat shock protein family D (Hsp60) member 1)
- SLC3A2 (solute carrier family 3 member 2)
- PHLDA2 (pleckstrin homology like domain family A member 2)
- DNAJB1 (DnaJ heat shock protein family (Hsp40) member B1)
- S100P (S100 calcium binding protein P)
- PCK2 (phosphoenolpyruvate carboxykinase 2, mitochondrial)
- DDIT4 (DNA damage inducible transcript 4)
- VEGFA (vascular endothelial growth factor A)
- ATF3 (activating transcription factor 3)
- JUN (Jun proto-oncogene, AP-1 transcription factor subunit)
- PSMF1 (proteasome inhibitor subunit 1)
- TXNL4B (thioredoxin like 4B)
- ASNS (asparagine synthetase (glutamine-hydrolyzing))
- DDIT3 (DNA damage inducible transcript 3)
- EMP1 (epithelial membrane protein 1)
- COL11A1 (collagen type XI alpha 1 chain)
- MAFF (MAF bZIP transcription factor F)
- SLC7A1 (solute carrier family 7 member 1)
- HSPA6 (heat shock protein family A (Hsp70) member 6)
- TNFRSF12A (TNF receptor superfamily member 12A)
- 1060P11.3
- HMOX1 (heme oxygenase 1)
- AKR1C1 (aldo-keto reductase family 1 member C1)
- SLC7A11 (solute carrier family 7 member 11)
- PMAIP1 (phorbol-12-myristate-13-acetate-induced protein 1)
- GCLM (glutamate-cysteine ligase modifier subunit)
- KLF6 (KLF transcription factor 6)
- ABHD4 (abhydrolase domain containing 4, N-acyl phospholipase B)
- CXCL8 (C-X-C motif chemokine ligand 8)
- AKR1C2 (aldo-keto reductase family 1 member C2)

Decreased expression (67):
SLC3A1, JPT1, GUCY1A1, TNFSF10, DHCR24, MEIS1, GPX3, RBM3, GJA1, FSTL1, ALDOB, GUSBP3, NUP85, PSRC1, ALOX15B, SCD, TFPI2, FABP4, NREP, EFHD1, DBI, CDK1, CA2, NFIB, PRR15L,
CITED2, RTN2, INSIG1, TBC1D9, C7, CELSR2, MSMO1, HOXA5, TMEM164, PTGIS, NHERF1, GSPT2, BASP1, UQCR10, CXCL14, FAM13A, KPNA2, MREG, ST3GAL6, CA12, ELOVL6, MDK, ADCY1, GALNT6, PLN,
PEG10, GATM, NR2F6, B3GNT1, CCNG2, CCNF, RGS5, C3, LRRC17, ATP5PD, FASN, CDKN1C, VCAN, MARCKSL1, SCNN1A, KHDC4, FXYD2
